# CPC008 VCAP 6H-BRD-K14749055-10.0

Organism: Homo sapiens
Source: Enrichr library LINCS L1000 Chem Pert
Set type: genes differentially expressed after treatment with a drug or compound
Resource: https://clue.io/

Up-regulated or higher (35):
ABI2, ABL1, ALDOB, AMZ2, ARHGAP28, ASPH, AURKA, BATF, BUB1, CA12, CA5BP1, CACYBP, CBFA2T2, CHRDL1, CIZ1, CLPX, CLTA, DICER1, DLGAP4, DSG2, EP400, ETS2, H4C4, HBS1L, HDGFL3,
IDH2, JPT2, LOXL1, NAXD, NOTCH1, TLCD3A, ZWILCH, ZWINT, ZXDB, ZXDC

Down-regulated or lower (29):
- ACTL7A (actin like 7A)
- AFF1 (ALF transcription elongation factor 1)
- ARHGAP35 (Rho GTPase activating protein 35)
- ARSD (arylsulfatase D)
- BCAR3 (BCAR3 adaptor protein, NSP family member)
- C6orf62 (chromosome 6 open reading frame 62)
- FOXC2 (forkhead box C2)
- GDF3 (growth differentiation factor 3)
- GFRA3 (GDNF family receptor alpha 3)
- IDUA (alpha-L-iduronidase)
- KCNN4 (potassium calcium-activated channel subfamily N member 4)
- LOC100508797
- POLR1HASP (POLR1H antisense, pseudogene)
- SLC14A2 (solute carrier family 14 member 2)
- ST7 (suppression of tumorigenicity 7)
- TM2D3 (TM2 domain containing 3)
- TRIB3 (tribbles pseudokinase 3)
- ZNF839 (zinc finger protein 839)
- ZNF84 (zinc finger protein 84)
- ZNF93 (zinc finger protein 93)
- ZNHIT1 (zinc finger HIT-type containing 1)
- ZNRF4 (zinc and ring finger 4)
- ZP2 (zona pellucida glycoprotein 2)
- ZPBP (zona pellucida binding protein)
- ZRSR2 (zinc finger CCCH-type, RNA binding motif and serine/arginine rich 2)
- ZSCAN12 (zinc finger and SCAN domain containing 12)
- ZSCAN16 (zinc finger and SCAN domain containing 16)
- ZYX (zyxin)
- ZZEF1 (zinc finger ZZ-type and EF-hand domain containing 1)
